Gene set: BRD-K54606188_(+)-JQ1_HA1E_24_h_0.04_um
Species: Homo sapiens
Database: Harmonizome dataset LINCS L1000 CMAP Signatures of Differentially Expressed Genes for Small Molecules
Set type: small molecule perturbation
Association: gene-small molecule associations by differential expression of gene following small molecule perturbation
Measurement: gene expression by L1000 assay

Increased expression (50):
AKR1C3 SKAP2 TOX3 EPHX1 ASMTL LTBP1 EZR H1-2 REG1A PAX5 H2BC12 RPS6KA5 SCNN1A BTG2 FOLR1 RPS4Y1 BLNK HEBP1 ABCC5 KLF4 H2BC12L MEF2C JUN NID2 CD52
ZBTB35 NTS H2BC5 CADM1 NBPF10 COL13A1 RGS2 PRKAR2B KIF2C TXNIP IGHD CPA3 CHST15 MAN2A1 CXADR CLCA1 HOXA5 VNN1 SPON1 TMT1A SELENOP MUC2 BTG1 1060P11.3 PSIP1

Decreased expression (62):
- ADGRE5 (adhesion G protein-coupled receptor E5)
- ALCAM (activated leukocyte cell adhesion molecule)
- ANXA3 (annexin A3)
- APOD (apolipoprotein D)
- AQP3 (aquaporin 3 (Gill blood group))
- AZGP1 (alpha-2-glycoprotein 1, zinc-binding)
- BCAT1 (branched chain amino acid transaminase 1)
- CBR3 (carbonyl reductase 3)
- CCL2 (C-C motif chemokine ligand 2)
- CD44 (CD44 molecule (IN blood group))
- CHI3L1 (chitinase 3 like 1)
- CHI3L2 (chitinase 3 like 2)
- CST1 (cystatin SN)
- CXCL1 (C-X-C motif chemokine ligand 1)
- CXCL10 (C-X-C motif chemokine ligand 10)
- CXCL11 (C-X-C motif chemokine ligand 11)
- CXCL5 (C-X-C motif chemokine ligand 5)
- CXCL8 (C-X-C motif chemokine ligand 8)
- CXCL9 (C-X-C motif chemokine ligand 9)
- CYTH1 (cytohesin 1)
- DKK1 (dickkopf Wnt signaling pathway inhibitor 1)
- DOCK10 (dedicator of cytokinesis 10)
- EDN1 (endothelin 1)
- EGF (epidermal growth factor)
- FABP7 (fatty acid binding protein 7)
- FOSL1 (FOS like 1, AP-1 transcription factor subunit)
- GBP1 (guanylate binding protein 1)
- GBP2 (guanylate binding protein 2)
- GRIA2 (glutamate ionotropic receptor AMPA type subunit 2)
- ICAM1 (intercellular adhesion molecule 1)
- IFRD2 (interferon related developmental regulator 2)
- IGFBP3 (insulin like growth factor binding protein 3)
- IL32 (interleukin 32)
- ISG20 (interferon stimulated exonuclease gene 20)
- JMJD6 (jumonji domain containing 6, arginine demethylase and lysine hydroxylase)
- KRT17 (keratin 17)
- KRT6B (keratin 6B)
- LIMCH1 (LIM and calponin homology domains 1)
- LOX (lysyl oxidase)
- MAPK13 (mitogen-activated protein kinase 13)
- MYBPC1 (myosin binding protein C1)
- NFKBIA (NFKB inhibitor alpha)
- NIBAN1 (niban apoptosis regulator 1)
- NMB (neuromedin B)
- PDLIM5 (PDZ and LIM domain 5)
- PLCB4 (phospholipase C beta 4)
- PSMB8 (proteasome 20S subunit beta 8)
- PYCR1 (pyrroline-5-carboxylate reductase 1)
- S100B (S100 calcium binding protein B)
- SLC39A14 (solute carrier family 39 member 14)
- SLPI (secretory leukocyte peptidase inhibitor)
- SORBS2 (sorbin and SH3 domain containing 2)
- SORBS3 (sorbin and SH3 domain containing 3)
- SOX9 (SRY-box transcription factor 9)
- SRPX2 (sushi repeat containing protein X-linked 2)
- STC2 (stanniocalcin 2)
- TACSTD2 (tumor associated calcium signal transducer 2)
- TARP (TCR gamma alternate reading frame protein)
- TM4SF1 (transmembrane 4 L six family member 1)
- TNFAIP6 (TNF alpha induced protein 6)
- XBP1 (X-box binding protein 1)
- YTHDF1 (YTH N6-methyladenosine RNA binding protein F1)
